Gene list: ST-012030
Species: Homo sapiens
Database: Enrichr library LINCS L1000 Chem Pert Consensus Sigs
Set type: genes differentially expressed after treatment with a drug or compound
Resource: https://maayanlab.cloud/sigcom-lincs/#/Download

Up-regulated or higher (247):
ABCA8 ACSL5 ACTC1 ACTG2 ADAM9 ADH1B ADH5 ADIPOQ ALDH1A2 ALDH3A2 AMIGO2 ANGPT1 ANK2 ANO1 APMAP AQP4 ATP1B1 ATP6V1D ATP6V1H ATP8A1 BAD BAG2 BCHE BCL2A1 BLCAP
C7 CALR CAV1 CCL20 CCN3 CCNB2 CD1C CD200 CD58 CD83 CD9 CDC20 CDC42EP3 CDC42EP4 CDH2 CDK19 CEACAM1 CFTR CHGB CHRNA3 CKB CLEC5A CLIC5 CNN1 CNTNAP2
COBL COL4A3 COMT COX16 CTSH CXCL8 CYP11B1 DAAM1 DCSTAMP DCTN3 DEPTOR DKK1 DLC1 DLK1 DMD DTX4 EFHD1 EGF EGR2 ELF5 ELOVL5 ENPP2 EPB41L4B EPS8 ERBB2
EXTL2 FADS2 FASTKD5 FBLN1 FGF7 FGF9 FLRT3 FXYD1 GABRP GATA6 GBE1 GEM GPR37 GPRC5A GSN GSTA4 HACD1 HMG20B HOPX HOXB6 HOXB7 HPGD HSD17B6 HSPB7 HSPB8
HTR2B ICAM1 IFI6 IFIT1 IFT57 IGF1 IGFBP5 IGFBP6 IKBKE IRF8 ISL1 KCNMB1 KCNN4 KCTD14 KCTD5 KRT7 LDHA LGR5 LMO3 LPL LRRN3 LSM4 LTA LTF LY86
MAOA MAOB MATN2 ME2 MEIS2 MGP MLPH MMP12 MMP7 MOXD1 MPHOSPH6 MPZ MSANTD2 MT1E MTERF3 MTUS1 MX1 MYB MYBPC1 MYH11 NAMPT NAV3 NCAM1 NDUFB3 NEDD9
NES NIF3L1 NRCAM NRIP1 NUSAP1 NXF3 OAS1 OLA1 OLFM4 OTULINL PAPSS1 PCLAF PCP4 PDLIM4 PEG10 PEG3 PENK PFKFB3 PGAM1 PID1 PIN1 PKM PLA2G2A PLK1 PLP1
PLPP3 PODXL PRAME PROM1 PSMD3 PTGIS PTPRZ1 RAB23 RAMP1 RAPGEF5 RBM7 RBMS3 RBPMS RCAN2 RIMBP2 RNASE1 RNH1 RRAS RTN3 S100B SACM1L SCD5 SCRG1 SELENOF SERINC5
SERPINA5 SFRP1 SFRP4 SFTPA2 SFTPB SFTPC SH3BGRL SINHCAF SLC1A3 SLC26A3 SLC34A2 SLC75A1 SLIT2 SLPI SMS SOD3 SORBS1 SORBS2 SPOCK1 SPRY2 SRD5A1 SSX1 ST14 ST18 ST6GALNAC5
STAC STAR TACSTD2 TCIM TCTN2 TESC TFF3 TGFBR2 THYN1 TIMM9 TLK2 TMC5 TMEM158 TMEM70 TOX3 TSPAN8 TVP23B VEGFA VPS28 VSNL1 ZDHHC6 ZNF552

Down-regulated or lower (246):
ACAT2, ACVR1, ADAT1, ADD3, ADGRG1, ADGRG6, AEBP1, AGBL5, AHCY, AHNAK, AKR1B10, AKR1C3, ALDH1A1, ALDH3A1, ALDOB, AMMECR1, ANGPT2, ANXA1, ANXA10, APOC1, APOL3, AREG, ARHGAP29, ARHGAP4, ARMCX1,
ASNS, BCAS3, BEX3, BEX4, BICC1, BICD2, BID, BMP6, BRD4, BTG3, CACNA1A, CACNA2D2, CAD, CALML3, CAST, CBS, CD27, CDC14B, CDC42SE1, CDKN1A, CFB, CHAC1, CHN1, CLC, CLCA2,
CNBP, COL11A1, COL3A1, CPA3, CPE, CRISPLD2, CRK, CRY1, CSGALNACT1, CTTN, CXADR, CXCL9, CYP26B1, DDIT4, DDX21, DNMT3B, EDNRA, EHD3, EHHADH, EIF5B, ELK3, ENPP1, ERAP1, F2RL1, FKBP11,
FMO1, FOS, FOSB, GALNT14, GCH1, GNG11, GPR137B, GSTM2, GSTM3, GUCY1A1, GZMA, GZMH, GZMK, HEBP2, HECA, HELLS, HEY1, HMGN3, HMGN5, HSPA1A, HUWE1, IARS2, ID1, IFITM3, IFRD2,
IGF1R, IKZF1, IL6R, IL7R, INHBA, IRAK1, IVL, JOSD1, KCNJ16, KLF2, KLF3, KLF4, KLF6, KLK5, KRT14, KRT18, KRT19, KRT5, KRT6A, KRT6B, KYNU, LAPTM4B, LARP1, LRRC15, LRRFIP1,
LTA4H, LXN, LYZ, MAFB, MAN2A1, MARCKS, MAST4, MATR3, MCL1, MET, MICAL2, MLF1, MMP10, MMP11, MSMO1, MUC5AC, MYH10, NBPF10, NELL2, NID1, NKG7, NMRK1, NOP16, NOX4, NSA2,
NTS, NUDT9, OAT, PDGFD, PER1, PF4, PIK3IP1, PIM1, PLSCR3, POLR2I, POLR2L, PPBP, PPOX, PRPF4, PRPF6, PRR7, PSCA, PXDN, RAB4A, RAB5IF, RAD9A, RADX, RAPGEF2, RASA4, RBM34,
RBM39, RBM47, RCN1, RHCG, RHOBTB1, RIDA, RNF187, RUBCN, RUNX3, S100A12, S100A2, SCUBE2, SEC31A, SEL1L3, SERPINA1, SFXN3, SGK1, SLAMF7, SLC22A4, SLC38A2, SLC39A8, SLC4A4, SNRPE, SOWAHC, SPINT1,
SPOCK2, SPRR2B, SPRR3, STK10, STOM, STUB1, STXBP2, SYNGR3, TAF10, TAPBP, TBC1D16, TBC1D9, TCEAL9, TCP1, TFPI2, TGFA, THBD, TICAM1, TM9SF3, TMEM176B, TMT1A, TNFAIP3, TNFAIP6, TOMM20, TOP1,
TPBG, TPD52, TSPAN4, TSPYL5, TUFT1, UBE2E3, UBE2G2, UGT2B28, USP11, VCAN, VWF, WASF1, WDR13, WDR45, WIPI1, XPNPEP1, YTHDF1, ZMAT3, ZMYND8, ZNF512B, ZNF91
